# BRD-K04218075_-666_MCF7_6.0_h_10.0_um

Organism: Homo sapiens
Source: Harmonizome dataset LINCS L1000 CMAP Signatures of Differentially Expressed Genes for Small Molecules
Set type: small molecule perturbation
Association: gene-small molecule associations by differential expression of gene following small molecule perturbation
Measurement: gene expression by L1000 assay

Increased expression (4):
SERPINF1, MKNK1, DENND1B, LPAR6

Decreased expression (5):
- 1060P11.3
- CPS1 (carbamoyl-phosphate synthase 1)
- ITGA6 (integrin subunit alpha 6)
- PRAME (PRAME nuclear receptor transcriptional regulator)
- STAT1 (signal transducer and activator of transcription 1)
